Organism: Mus musculus
Source: Enrichr library HDSigDB Mouse 2021
Set type: gene signatures collected for Huntington's disease research
Resource: https://www.hdinhd.org/

Genes (10):
Kdg4 Rccd1 Atp10a Fmr1 Smarca4 Ccdc85b Cacna1g Prdm16 Mapk1 Sema4d

Gene set: Human Blood Methylation Profiling In Fragile X Syndrome GSE41273
Study: GSE41273
